Organism: Mus musculus
Source: Enrichr library Drug Perturbations from GEO
Set type: genes differentially expressed after treatment with a drug or compound
Resource: http://www.ncbi.nlm.nih.gov/geo/

Up-regulated or higher (387):
Srebf1, Apom, Rps3, Rps18, Rps5, Ifitm3, Snrpe, Rpl31-ps12, Tat, Cox6c, Ctsh, Akr1c6, Fmo5, C1qbp, C4bp, Atp5me, Gsta3, Actg1, Ndufb11, Atp5f1e, Ppia, Ephx2, Ndufa6, Ndufv3, Rpl26,
Bloc1s1, Atp5mj, Rpl9, Gstk1, BC089597, Akr1c12, Mfsd2a, Por, Rarres2, Ndufb7, Inmt, Mid1ip1, Oaz1-ps, Rpl23a, Ndufb2, Gm10269, Ces1e, Rps29, Serpind1, Atp5f1c, Pmpcb, Atp5mc1, Ca3, Dnajc15, Cyp2a5,
Acadvl, Sqor, Ak2, Rpl7a, LOC100048884, Sult2a8, Acat1, Tmt1b, Ttpa, Rps16-ps2, Errfi1, Uqcrh, Ndufa3, Rpl39, Timm13, Sec23a, Ces1c, Lamp1, Idh1, Rpl6, Gsta4, Cyp1a2, Agmo, MARC2, Cd1d1,
0610005C13Rik, Rpl8, Ndrg2, Etfb, Rpl5, Tlcd2, Rpl27a, Rps18-ps6, Fbp1, AW112010, Cops9, Rps27l, Wfdc21, Mrpl12, Atp5mf, Naca, Apoc4, Uqcr11, Mcfd2, Uqcrfs1, Cisd1, Oaz1, Ugt2a3, Rpl38, Alas1,
Sord, Serpinc1, Rpl13a, Rpl41, Plin2, Cnbp, Pgk1, Vamp8, Apoa5, Selenbp1, Rps13, Ces1g, Qdpr, Cebpb, Gm9790, Rpl18, Rpl32, Arg1, Lect2, Esd, Uqcrb, Glrx5, Hint1, Rps27a, Cycs,
Rpl37rt, Ndfip1, Fabp1, Gsta1, Rpl3, Coxfa4, Nat8f1, Gm5805, Rpl24, Upb1, Atp5f1d, Hspe1, Fmo3, Rpl36a, Rpl36al, Rpl18a, LOC100048552, Perp, Kmo, Ccl9, Ndufb9, Cyc1, Tob1, Gm5526, Ugt2b34, Ndufc2,
Atp5mc3, Cox4i1, Serping1, Gpx4, Cox7c, Sdhb, Rplp1, Rpl19, Sec61g, Rpl14, Ghr, Akr1c13, Snrnp25, Acsm1, Adh5, Slc27a5, Hint2, Hacl1, Cyp2d10, Pxmp2, Mrps16, Rpl35, Rplp2, Bnip3, Rps8,
Eci2, Mpc2, Hamp, Prodh, Cox6b1, Agxt, Prdx3, Rps24, Ndufs6, Mup10, Serpina6, Fabp2, Nat8, Ppp1r3b, Rps21, Gstt2, Acot13, Ugt2b35, Serpina3m, Rps10, Krt8, Hamp2, Acsl5, Urah, Pde3b,
Hsd3b6, Cox5b, Eef1b2, Tuba4a, Polr2l, Sptssa, Rps7, Alad, LOC100044627, Mcrip2, Ebpl, Leap2, Pebp1, Rdh7, Gpx1, Rpl23, Sgk1, Hal, Ndufa13, Igfbp2, Gls2, Rbm7, Rpl13, Rps27rt, Nit2,
Nme2, Hsd11b1, Ndufv2, H2-Q10, Gm3150, Ces3b, Cox7a2, Cyp2d26, Tmem14c, Bud31, Ndufs8, Ndufb6, Stard10, Gm10268, Fdx1, Mup7, Echs1, Rpl36, Rpl11, Atp5pf, Pcbd1, Ndufs2, Akr1c20, Cyp2c70, Gm6402,
Gm13363, Apcs, Clu, Rps17, Ddt, Edf1, Vkorc1, Grpel1, Mup3, Pecr, LOC100503721, Nudt7, Ndufs3, Rps11, Cyp2b13, Nnmt, Atp5pd, Gstt1, Cox5a, Psmb4, Ahcy, Rpl37a, Agpat2, Rpl17, Cyb5a,
Rps23, Rplp0, Ugt2b5, Gm12481, Naa38, Ndufa7, Adh4, Apol7a, Prxl2b, Aass, Ndufb4c, Tma7, Hsd17b6, Gm10221, Thrsp, Tmem256, Psmb6, Dcxr, Slc22a1, Ttc36, Slc25a3, Rpl22l1, Suclg1, Cd302, Rpl22,
Sar1b, Park7, Mmadhc, Hsd17b10, Sumo1, Fah, Mt1, Hadh, Gchfr, Ndufb10, Saa1, Ech1, Ndufa8, Atp5po, Mdh2, Hpd, Polr2k, Txn1, Cyp4a14, Dgat2, Gamt, Ppa1, Gsta2, Cfhr1, Hao2,
Rpl10, Aadac, Nherf1, Nme1, Dbi, Sult1d1, Msrb1, Prdx1, C2, Phyh, Ppib, Tst, Akr1a1, Rpl17-ps10, Ndufa5, Romo1, Paox, H2-T23, Ces1f, Rpl27, LOC630855, Timm8a1, Upp2, Ndufs7, Abcd3,
Ndufv1, Rps14, Glud1, Igfbp1, Ndufa9, Atp5mk, Snrpd2, Oat, Khk, Rpl34, Hdhd3, Stmp1, Gm10335, Cmbl, Hibadh, Rpl35a, Ces2a, C8g, Fau, Mt2, Rpl15, Ces1d, Haao, Gm13430, Adtrp,
Rps28, Eva1a, Ndufb8, Rps15, Psmb7, Oaf, Lamtor1, Ndufa1, Rps3a1, Ebp, Slc38a3

Down-regulated or lower (213):
1200015M12Rik, 1200016E24RIK, 1810019D21Rik, 2700079J08Rik, 3930401B19Rik, 4633401B06Rik, 6030451C04Rik, A130040M12Rik, Abcc2, Abcc3, Acaa1b, Acox1, Actb, Agt, Ahsg, Alb, Aldh1a1, Aldob, Amy1, Apoa1, Apoa2, Apob, Apoc1, Apoe, Apoh,
Arrdc3, Ass1, Atf5, B2m, BC052688, BC094435, Bhmt, C3, C4b, C8a, Cald1, Calr, Camk1d, Camk2n1, Cat, Cbs, Ccni, Cdo1, Col18a1, Comt, Cp, Cpn2, Creg1, Creld2, Csad,
Cyp2c29, Cyp2c38, Cyp2c50, Cyp2c68, Cyp2e1, Cyp2f2, Cyp3a41b, Cyp4a10, Cyp8b1, D18ERTD232E, Dbp, Ddi2, Ddx17, Depp1, Dhdh, Crp, Dmgdh, Dnaja1, Dnajc3, Dnase2a, E430024C06RIK, Egr1, Eif4a2, Elovl2, Elovl5,
Eno1b, Ephx1, Ero1a, Evi5, F2, Fads1, Fads6, Fdft1, Fdps, Fetub, Fga, Fgb, Fgg, Fgl1, Fn1, Fth1, Ftl1, G0s2, Gabarapl1, Gapdh, Gc, Gjb1, Gjb2, Gm10293, GM19420,
GM19558, GM20309, GM3601, Gm4076, Gm4354, Grb7, Gstm1, H2bc13, H2bc4, Hba-a1, Hc, Hmgcs1, Hmgcs2, Hnrnpa2b1, Hp, Hpx, Hsp90aa1, Hsp90ab1, Hsp90b1, Hspa1b, Hspa5, Hspa8, Hsph1, Idi1, Igkv6-23,
Igkv8-30, Inhca, Iqgap2, Itih1, Itih2, Itih3, Itih4, Krt18, Lamp2, Lcat, Lcn2, Ldha, Lgals9, Lpin1, Lpin2, Lrg1, Malat1, Manf, Mat1a, Mgst1, Mia3, Mlxipl, Morf4l2, Msmo1, Mttp,
Nckap1, Neat1, Nedd4, Hrg, Nsfl1c, Osgin1, Pabpc1, Paics, Paqr9, Pbld1, Pcbp1, Pck1, Pdia4, Pglyrp2, Pigr, Plcxd2, Plg, Pltp, Ppara, Ptges3, Ptma, Pzp2, Rdh11, Reep6, Rnf125,
Rnf170, Rrbp1, S100a8, Scd1, Sdc4, Selenop, Serpina1a, Serpina1b, Serpina1c, Serpina3k, Serpina3n, Slc25a47, Slc27a2, Slc38a4, Slc6a13, Sqle, Sqstm1, Stra6l, Sult2a2, Tecr, Tm7sf2, Tmbim6, Tmem176b, Tmprss6, Trf,
Ttr, Txnip, Ubb-ps, Ubc, Ugdh, Ugt2b36, Ugt3a2, Vcp, Vtn, Xist, Zbtb16, Zfp36l1, Zfp871

Set: ubiquinol 9962735 mouse GSE15129 sample 3465
Study: GSE15129
